Set: Drospirenone_SW 900
Species: Homo sapiens
Database: Harmonizome dataset Tahoe Therapeutics Tahoe 100M Perturbation Atlas
Description: Drospirenone perturbation in SW 900 cell line (Tahoe Therapeutics)
Set type: drug perturbation
Association: gene-drug perturbation associations by differential expression of gene following drug perturbation
Measurement: gene expression by RNA-seq

Increased expression (100):
MYH9, VEGFA, SRRM2, YBX3, MAP4K4, FTH1, EEF2, EXT1, LOC112694756, CRIM1, SMAD3, SHB, HNRNPA2B1, HIVEP2, NFKBIZ, SFTPA2, HNRNPH1, FLNA, BHLHE40, APLP2, SUPT5H, TNIP1, SLC2A1, NUMA1, PPP1R15B,
NPAS2, DDX41, AHR, HNRNPA1, PRKAR1A, KSR1, PLEC, SLC6A6, PELO, DHX15, DST, TBC1D8, HNRNPU, YBX1, RPL3, BNIP3, NONO, RNF145, AFDN, ARGLU1, SEPTIN9, PCBP2, UBR4, PPP1R15A, HUWE1,
RUNX2, NCOR2, BCL3, COPA, MIDEAS, PER1, RNASE12, EEF1G, UBR5, KMT2D, FOSL2, ITGA3, ACIN1, GOLGA3, ADAM17, TGM2, MAPKAPK2, OGA, FAT1, NUP58, KDM6B, ETNK1, RLIM, MSN, MEF2D,
EWSR1, GALNT2, ACADVL, PRRC2C, PRPF8, SND1, INTS1, ZC3H11A, SF3B1, CAB39, DOCK5, HLA-C, DYNC1H1, ACTN4, GIGYF2, CREBRF, LMNA, IQGAP3, SON, MLPH, SUPT6H, ALKBH5, LAMC1, CD109, TRIO

Decreased expression (100):
- GAPDH (glyceraldehyde-3-phosphate dehydrogenase)
- FN1 (fibronectin 1)
- CYP1B1 (cytochrome P450 family 1 subfamily B member 1)
- NRG1 (neuregulin 1)
- PTGS2 (prostaglandin-endoperoxide synthase 2)
- HSP90B1 (heat shock protein 90 beta family member 1)
- HMGA2 (high mobility group AT-hook 2)
- HSPA5 (heat shock protein family A (Hsp70) member 5)
- ITGA1 (integrin subunit alpha 1)
- ITGA2 (integrin subunit alpha 2)
- HSP90AA1 (heat shock protein 90 alpha family class A member 1)
- CXCL8 (C-X-C motif chemokine ligand 8)
- TPT1 (tumor protein, translationally-controlled 1)
- RAI14 (retinoic acid induced 14)
- CANX (calnexin)
- TFPI2 (tissue factor pathway inhibitor 2)
- SCD (stearoyl-CoA desaturase)
- ZFP36L1 (ZFP36 like 1 zinc finger CCCH-type)
- S100A10 (S100 calcium binding protein A10)
- PTMA (prothymosin alpha)
- NAMPT (nicotinamide phosphoribosyltransferase)
- ARID4B (AT-rich interaction domain 4B)
- S100A6 (S100 calcium binding protein A6)
- SOX4 (SRY-box transcription factor 4)
- IER3 (immediate early response 3)
- IRF2BP2 (interferon regulatory factor 2 binding protein 2)
- TAS2R14 (taste 2 receptor member 14)
- SYT1 (synaptotagmin 1)
- TM4SF1 (transmembrane 4 L six family member 1)
- IFI27 (interferon alpha inducible protein 27)
- ARL6IP1 (ARL6 interacting reticulophagy regulator 1)
- IFI6 (interferon alpha inducible protein 6)
- GNAS (GNAS complex locus)
- GBE1 (1,4-alpha-glucan branching enzyme 1)
- IFI16 (interferon gamma inducible protein 16)
- TXNIP (thioredoxin interacting protein)
- ATP1B1 (ATPase Na+/K+ transporting subunit beta 1)
- GCC2 (GRIP and coiled-coil domain containing 2)
- ENO1 (enolase 1)
- MBD5 (methyl-CpG binding domain protein 5)
- LOC102724023 (glutamine amidotransferase class 1 domain containing 3B)
- TMEM263 (transmembrane protein 263)
- AKAP12 (A-kinase anchoring protein 12)
- PLEKHA5 (pleckstrin homology domain containing A5)
- MTDH (metadherin)
- PDIA3 (protein disulfide isomerase family A member 3)
- TMEM165 (transmembrane protein 165)
- ACTG1 (actin gamma 1)
- HMGA1 (high mobility group AT-hook 1)
- ERO1A (endoplasmic reticulum oxidoreductase 1 alpha)
- LIMCH1 (LIM and calponin homology domains 1)
- TMEM156 (transmembrane protein 156)
- P4HA1 (prolyl 4-hydroxylase subunit alpha 1)
- VIM (vimentin)
- ZBTB20 (zinc finger and BTB domain containing 20)
- SERPINE2 (serpin family E member 2)
- APBB2 (amyloid beta precursor protein binding family B member 2)
- ZMYND8 (zinc finger MYND-type containing 8)
- MAP1B (microtubule associated protein 1B)
- FTL (ferritin light chain)
- KCNQ5 (potassium voltage-gated channel subfamily Q member 5)
- KLHL5 (kelch like family member 5)
- KDM5B (lysine demethylase 5B)
- AP3B1 (adaptor related protein complex 3 subunit beta 1)
- PARP14 (poly(ADP-ribose) polymerase family member 14)
- SLC35F3 (solute carrier family 35 member F3)
- NUCKS1 (nuclear casein kinase and cyclin dependent kinase substrate 1)
- DCBLD2 (discoidin, CUB and LCCL domain containing 2)
- BZW1 (basic leucine zipper and W2 domains 1)
- EREG (epiregulin)
- PDE4D (phosphodiesterase 4D)
- PLIN2 (perilipin 2)
- CAPN2 (calpain 2)
- EFNA5 (ephrin A5)
- CALM2 (calmodulin 2)
- RPL34 (ribosomal protein L34)
- CCND1 (cyclin D1)
- OSBPL8 (oxysterol binding protein like 8)
- CHCHD2 (coiled-coil-helix-coiled-coil-helix domain containing 2)
- RPS8 (ribosomal protein S8)
- ALCAM (activated leukocyte cell adhesion molecule)
- P4HB (prolyl 4-hydroxylase subunit beta)
- SFRP1 (secreted frizzled related protein 1)
- RPS15 (ribosomal protein S15)
- UBC (ubiquitin C)
- RASSF8 (Ras association domain family member 8)
- PLCB1 (phospholipase C beta 1)
- CDK13 (cyclin dependent kinase 13)
- DENND5B (DENN domain containing 5B)
- MAP4K3 (mitogen-activated protein kinase kinase kinase kinase 3)
- SOX5 (SRY-box transcription factor 5)
- MAP4 (microtubule associated protein 4)
- DNAH5 (dynein axonemal heavy chain 5)
- RPS29 (ribosomal protein S29)
- BLZF1 (basic leucine zipper nuclear factor 1)
- NIPBL (NIPBL cohesin loading factor)
- DUSP6 (dual specificity phosphatase 6)
- RTN4 (reticulon 4)
- SPDYA (speedy/RINGO cell cycle regulator family member A)
- ZSWIM6 (zinc finger SWIM-type containing 6)
